# LB-100_CHP-212

Organism: Homo sapiens
Source: Harmonizome dataset Tahoe Therapeutics Tahoe 100M Perturbation Atlas
Set type: drug perturbation
Association: gene-drug perturbation associations by differential expression of gene following drug perturbation
Measurement: gene expression by RNA-seq

LB-100 perturbation in CHP-212 cell line (Tahoe Therapeutics)

Increased expression (100):
VCL, TLE4, ZSWIM6, FMN1, VMP1, LGR5, TPST1, DST, MEIS2, PTPRD, FNDC3A, ITPRID2, GLCCI1, STK38L, FERMT2, TCF7L2, PDE3A, KLHL13, NR4A3, FAM107B, MYCN, PDLIM5, HSP90AB1, THBS1, NFAT5,
PLCB1, ARID5B, DPH6, IGF2, PTPRK, BPTF, STAT3, HIVEP2, GAB2, MAPK10, MYO1E, MAP3K1, PACS1, ASPM, LRBA, FHL2, SIK2, PRKCA, SYT1, NCAM2, VEGFA, TENM1, HMBOX1, MRTFA, PDE10A,
ITGAV, ACTN1, CDH10, MAN1A1, PLPP1, KLF7, INTS6, HOMER1, PPFIBP1, APLP2, EGR1, SYNPO2, PTPRE, BCL2L13, ADAMTS1, LINGO2, IRS1, CEMIP2, ADAMTS9, KAT6B, RALYL, ANTXR1, PTEN, RGS4, STAT1,
NRIP1, TCF12, KCNIP4, NFE2L1, PCBP2, PALLD, NEK1, EPHA7, HNRNPH3, MYO6, FOS, HUWE1, GLS2, FLNA, BRD2, BICD1, TMTC2, DKK2, USP9X, ST6GALNAC3, HDX, BOD1L1, AMOTL1, ENAH, PCDH10

Decreased expression (100):
- PTMA (prothymosin alpha)
- NRG1 (neuregulin 1)
- DDX1 (DEAD-box helicase 1)
- VIM (vimentin)
- COL1A1 (collagen type I alpha 1 chain)
- TPT1 (tumor protein, translationally-controlled 1)
- HSPA5 (heat shock protein family A (Hsp70) member 5)
- GAPDH (glyceraldehyde-3-phosphate dehydrogenase)
- RPL23 (ribosomal protein L23)
- RPS24 (ribosomal protein S24)
- RPL35A (ribosomal protein L35a)
- NALF1 (NALCN channel auxiliary factor 1)
- RPL38 (ribosomal protein L38)
- LPIN1 (lipin 1)
- RPS6 (ribosomal protein S6)
- GULP1 (GULP PTB domain containing engulfment adaptor 1)
- PABPC1 (poly(A) binding protein cytoplasmic 1)
- RPLP1 (ribosomal protein lateral stalk subunit P1)
- REV3L (REV3 like, DNA directed polymerase zeta catalytic subunit)
- AKAP12 (A-kinase anchoring protein 12)
- KPNB1 (karyopherin subunit beta 1)
- RPL31 (ribosomal protein L31)
- P4HB (prolyl 4-hydroxylase subunit beta)
- HSP90B1 (heat shock protein 90 beta family member 1)
- HSPD1 (heat shock protein family D (Hsp60) member 1)
- TMSB10 (thymosin beta 10)
- ACTG1 (actin gamma 1)
- EIF1 (eukaryotic translation initiation factor 1)
- GNAS (GNAS complex locus)
- RHOBTB3 (Rho related BTB domain containing 3)
- H3-3B (H3.3 histone B)
- IER3 (immediate early response 3)
- B3GALT1 (beta-1,3-galactosyltransferase 1)
- SMARCC1 (SWI/SNF related BAF chromatin remodeling complex subunit C1)
- ASH1L (ASH1 like histone lysine methyltransferase)
- GPC5 (glypican 5)
- HIP1 (huntingtin interacting protein 1)
- ARID4B (AT-rich interaction domain 4B)
- BMPR2 (bone morphogenetic protein receptor type 2)
- RPL34 (ribosomal protein L34)
- MAML2 (mastermind like transcriptional coactivator 2)
- MEF2A (myocyte enhancer factor 2A)
- EGFR (epidermal growth factor receptor)
- CCNI (cyclin I)
- RPS21 (ribosomal protein S21)
- PRKDC (protein kinase, DNA-activated, catalytic subunit)
- COL3A1 (collagen type III alpha 1 chain)
- NDRG1 (N-myc downstream regulated 1)
- CUX1 (cut like homeobox 1)
- IGFBP3 (insulin like growth factor binding protein 3)
- RPL37A (ribosomal protein L37a)
- SLC8A1 (solute carrier family 8 member A1)
- RPLP0 (ribosomal protein lateral stalk subunit P0)
- CCND1 (cyclin D1)
- SLC25A37 (solute carrier family 25 member 37)
- RPL12 (ribosomal protein L12)
- MSI2 (musashi RNA binding protein 2)
- SCD (stearoyl-CoA desaturase)
- LRRFIP1 (LRR binding FLII interacting protein 1)
- RPS29 (ribosomal protein S29)
- RTN4 (reticulon 4)
- RPL19 (ribosomal protein L19)
- AHNAK (AHNAK nucleoprotein)
- YWHAZ (tyrosine 3-monooxygenase/tryptophan 5-monooxygenase activation protein zeta)
- FKBP10 (FKBP prolyl isomerase 10)
- MDM2 (MDM2 proto-oncogene)
- SEC31A (SEC31 homolog A, COPII component)
- CADM2 (cell adhesion molecule 2)
- ACBD3 (acyl-CoA binding domain containing 3)
- IARS1 (isoleucyl-tRNA synthetase 1)
- NBEA (neurobeachin)
- RPL37 (ribosomal protein L37)
- RSF1 (remodeling and spacing factor 1)
- CNTN4 (contactin 4)
- CEP350 (centrosomal protein 350)
- RPS14 (ribosomal protein S14)
- TM9SF3 (transmembrane 9 superfamily member 3)
- AKT3 (AKT serine/threonine kinase 3)
- GDF15 (growth differentiation factor 15)
- MXI1 (MAX interactor 1, dimerization protein)
- TOMM20 (translocase of outer mitochondrial membrane 20)
- FTL (ferritin light chain)
- DDX46 (DEAD-box helicase 46)
- USP36 (ubiquitin specific peptidase 36)
- COL4A5 (collagen type IV alpha 5 chain)
- EIF3A (eukaryotic translation initiation factor 3 subunit A)
- SEPTIN9 (septin 9)
- SAMD5 (sterile alpha motif domain containing 5)
- CALU (calumenin)
- ERC2 (ELKS/RAB6-interacting/CAST family member 2)
- NAP1L1 (nucleosome assembly protein 1 like 1)
- PDE4D (phosphodiesterase 4D)
- RSL1D1 (ribosomal L1 domain containing 1)
- NUCKS1 (nuclear casein kinase and cyclin dependent kinase substrate 1)
- EIF4A1 (eukaryotic translation initiation factor 4A1)
- PTPN12 (protein tyrosine phosphatase non-receptor type 12)
- RPL36A (ribosomal protein L36a)
- TIMP3 (TIMP metallopeptidase inhibitor 3)
- RPS6KC1 (ribosomal protein S6 kinase C1)
- ADAMTS19 (ADAM metallopeptidase with thrombospondin type 1 motif 19)
